Organism: Homo sapiens
Source: Enrichr library LINCS L1000 Chem Pert Consensus Sigs
Set type: genes differentially expressed after treatment with a drug or compound
Resource: https://maayanlab.cloud/sigcom-lincs/#/Download

Up-regulated or higher (245):
ABCG1, ACKR3, ACTA2, ADA, ADAMTS5, ADGRE5, ADIRF, AEN, AHCY, ALCAM, ALDH1A3, ALDH5A1, AMIGO2, ANXA10, ANXA4, APLP1, ARG1, ARMCX2, ARNT2, ASCC3, ASS1, ATIC, ATP5MG, ATP5PD, ATP6V1H,
AVPI1, B4GAT1, BANK1, BAX, BCAS1, BHLHE41, BICC1, BLCAP, BTG2, CALML3, CAMK2N1, CAPN3, CAST, CAV1, CAV2, CCDC90B, CCND1, CCND2, CCNG1, CD44, CDKN1A, CEACAM1, CES2, CHAC1, CLEC2B,
CLNS1A, COX7C, CTSA, CXCL13, CXCL14, CYP26B1, CYTL1, DALRD3, DDB2, DDIT4, DDX21, DGKA, DNAJA3, DOK5, DRAM1, DSP, DUSP4, DUSP6, EEF1A2, ENPP4, EPS8L2, ERAP1, ERGIC3, FAM162A, FAS,
FDXR, FHL2, FIG4, FLG, G0S2, GALNT11, GCC2, GDF15, GNAI1, GNG11, GOLGA8A, GPR87, GRAMD2B, GREM1, GRN, GSDME, GSPT2, GSTM3, HAL, HINT1, HNMT, HPGD, HSD17B2, HSPA8, IFRD2,
IGF1R, INA, INHBB, ITGA3, ITM2C, JUP, KRT1, KRT10, KRT14, KRT17, KRT23, KRT8, LANCL1, LGALS3BP, LIPA, LITAF, LOX, LOXL2, LRP10, LYPD3, LYPLA1, MDM2, MFAP3L, MGMT, MICALL1,
MOSPD1, MRPL15, MT1X, MT2A, MTCL1, MUC5AC, MVP, MXI1, MYBPC1, MYLK, NDN, NFATC3, NIT2, NKX2-2, NNMT, NOTCH1, NPDC1, NSG1, ORAI3, P2RX5, PAM, PBLD, PDCD4, PDGFA, PDLIM1,
PERP, PHLDA3, PIK3C2B, PIK3R3, PLAAT3, PLEKHA5, PLPP2, PLS1, PLXNA1, PON2, POPDC3, PROS1, PRRG1, PRSS21, PSCA, PTGES, PUF60, PXDN, RAB38, RAB40B, RASGRP3, RASSF2, RFNG, RFX5, RND3,
RPS27L, RTN2, RUNX1, S100A11, S100A7, S100P, SCGB1D2, SCGB2A2, SCNN1A, SCUBE2, SDC1, SDC4, SELENOP, SELENOW, SEMA3C, SEMA5A, SERPINB3, SERPINB4, SERPINB5, SESN1, SH3YL1, SLC20A1, SLC25A6, SLC2A10, SLC2A5,
SLC30A1, SLC38A2, SLC39A14, SLC67A1, SMAD3, SNAP25, SP110, SPATA20, SPINT2, SRPX, SST, STAT3, STOM, TAC1, TBC1D9, TCN1, TFPI2, TFRC, TGIF1, TIGAR, TIMM8B, TMEM45A, TNFRSF10B, TOB1, TOX,
TP63, TPBG, TPM2, TRIAP1, TRIM22, TRIM29, TTC39A, TXNDC9, TYRP1, UGT2B15, VAMP8, WDTC1, WFDC1, WIF1, WNT5A, YPEL5, ZMAT3, ZMYND8, ZNF586, ZNF91

Down-regulated or lower (246):
CKS1B, IL7R, LMNB1, MS4A6A, YKT6, TGFBR2, MBOAT7, HJURP, CNR1, TRIP13, DEK, CXCL3, C2CD5, DCK, ZWILCH, DPM3, CTNNAL1, MELK, RAD51AP1, SQLE, AURKA, TLN1, ALDH1A1, CENPF, IGF2BP3,
PHGDH, RRM2, CDKN3, TPX2, HSPA6, HMGB1, RDH11, IFRD1, SERPINB2, PSME4, NR4A1, KIF18B, PSRC1, HMMR, MKI67, SFTPC, ZWINT, NCAPH, TOP2A, DLGAP5, WFDC2, SPDL1, KIF15, NEIL3, NEMP1,
NBL1, MUC5B, HLA-DPA1, ING3, ID2, CXCL1, SFRP1, RGCC, FCER1A, TLR4, CDC7, ASPM, HNRNPA3, DHFR, CDC25A, POLE2, EXO1, PAPOLA, PAN2, HMGB2, FOXM1, CYP51A1, CENPU, KIF23, PSIP1,
EMP3, GINS2, KIF22, LTF, BSG, INSIG1, CDC6, MMP7, SMC2, CPVL, EZH2, LBR, CHI3L1, FGL2, CDCA3, ABCA3, PTTG1, SERPINA1, SFRP4, HNRNPM, TK1, TLK2, SKP2, TIMELESS, CENPE,
TACC3, PCP4, MDC1, BORA, SLC7A11, MCM2, PIMREG, HIRA, MGP, ANP32E, BUB1B, YWHAH, SOD2, DBF4, ID4, NMU, PRDX2, EFHD2, KIF11, CCNB2, FEN1, ROBO1, KIF14, NAA15, CDC45,
CDK1, ESPL1, HP, LCN2, TMEM158, TGFBI, KCTD12, BIRC5, NCAPG, PARP2, STMN1, HMGCS1, KIF20A, MCM7, SPTSSA, CIT, KIF4A, CKAP5, GLUL, TBL1X, DTL, HLA-DRA, SERPINA3, KPNA2, MAGEB2,
MYBL2, LEF1, CD320, GLRX5, CDC25B, RFC3, MPP1, RNF167, NSD2, PRIM1, ECT2, NEK2, PLA2G2A, SMC4, TSPAN7, UBE2C, S100A8, RCBTB2, SNRK, CXCL2, SPC25, GTSE1, LSS, CD14, C3,
MSH6, EPHB2, MYBL1, RAD21, NT5DC2, NUP205, PEA15, RHOBTB3, CDCA8, CEP55, SPAG5, SHCBP1, APOLD1, PBK, VRK1, TTK, ARL8B, APOBEC3B, HLA-DRB1, CCNB1, KIF5B, G6PD, NUCKS1, UBE2S, TCF4,
OIP5, ORC6, ODC1, FAM117A, AURKB, RACGAP1, CAVIN2, CCNA2, FGF9, LPIN1, KRAS, GPER1, PAXIP1, SFTPD, POLQ, NCAPG2, CLU, BUB1, ATAD2, USP1, GINS1, CREB1, BAZ1B, GEM, CPB1,
MAD2L1, NDC80, SFTPA2, LMNB2, PRC1, CDC20, PLK1, MCM3, PGD, PRKCH, IDI1, MCM10, RPS6KA3, YME1L1, LIPG, RFC5, AMD1, DSCC1, POLD2, UBR7, STAG2

Gene list: RG-7388
